# Biochemical Fractionation Nuclei Chromatin-Associated GSE66478 2

Organism: Homo sapiens
Source: Enrichr library RNAseq Automatic GEO Signatures Human
Set type: genes differentially expressed between conditions of a GEO RNA-seq study

Up-regulated or higher (250):
AAMP, ACTB, ACTG1, ADIPOR1, AGPAT1, AMFR, AP2M1, APH1A, APRT, ARF1, ARHGDIA, ATAD3A, ATP5PD, ATP6V0B, BCAP31, BEX3, BIRC5, BPNT2, BSG, BZW1, C1QBP, CALR, CAPNS1, CBX1, CDC20,
CENPB, CERS2, CHCHD2, CKB, CLIC1, CLPTM1L, CNN3, COX8A, CPE, CYP51A1, DDOST, DDT, DDX54, DESI2, DHCR24, EEF2, EID1, EIF3I, EIF5A, EIF6, ELOB, EMC10, ERGIC3, ESYT1, FADS2,
FAU, FBL, FKBP8, FTL, GALNT1, GGH, GNA11, GNAS, GOT2, GPX1, GPX4, GSTO1, GTF2F1, H1-10, H2AC11, H2AC13, H2AC19, H2AC6, H2AZ1, H2BC12L, H3C13, H3C14, H3C15, H3C2, H4C14,
H4C15, HLA-A, HLA-C, HMGA1, HSD17B10, IDI1, IGFBP2, INSIG1, IRAK1, ITM2C, JPT1, KARS1, KDELR1, KDELR2, KHSRP, KLHDC3, LAPTM4B, LBR, LGALS3BP, LMAN2, LMNB2, LRPAP1, LRRC59, LTAP1, MAGT1,
MARCKSL1, MAZ, MBD3, MCM2, MIF, MLF2, MRPL37, MRPS34, MT-ATP6, MT-CO1, MT-CO2, MT-CO3, MT-CYB, MT-ND1, MT-ND4, MTDH, MTRNR2L1, MTRNR2L10, MTRNR2L11, MTRNR2L12, MTRNR2L4, MTRNR2L6, MTRNR2L8, MYL6, NACA,
NCLN, NDUFB10, NDUFB11, NDUFS5, NME1, NOC2L, NOMO2, NPTN, NRAS, NUTF2, OAZ1, ODC1, P4HB, PDIA4, PDIA6, PEBP1, PES1, PFN1, PGAM1, PGAM5, PGRMC1, PHB1, PLD3, PLLP, PODXL2,
POLD2, POLDIP2, POLR2E, PPIB, PPP1CA, PPP2R1A, PRDX4, PRELID1, PRMT1, PSMB3, PSMB4, PSMB5, PSMC4, PSMD3, PSMD4, PSMD8, PTDSS1, RAB10, RAD23A, RBM42, RNF187, RP1-34B20.21, RPL13, RPL13A, RPL15,
RPL18, RPL18A, RPL21, RPL23A, RPL24, RPL26, RPL29, RPL35, RPL35A, RPL36, RPL36AL, RPL39, RPL7, RPL8, RPLP0, RPLP2, RPN1, RPN2, RPS10, RPS12, RPS14, RPS15, RPS18, RPS19, RPS2,
RPS23, RPS26, RPS27, RPS28, RPS3, RPS5, RPS8, RPS9, RUVBL2, SEC61A1, SERF2, SIGMAR1, SLC1A5, SLC25A1, SLC25A6, SLC39A1, SLC39A10, SLC39A14, SNRPB, SNRPD3, SNU13, SPINT2, SSR3, SURF4, TMBIM6,
TMED10, TMEM123, TMEM230, TMEM97, TPM4, TRAM1, TRIM28, TSPAN3, TUBA1A, TUBA1C, TUBB2B, TUBB4B, TXN, TXNDC5, TXNRD1, U2AF2, UBA52, UBE2S, UQCRC1, UQCRH, UQCRQ, USP5, VMA21, YWHAQ, ZNF75A

Down-regulated or lower (249):
ABCA5, ABCA9, ABCC9, AC000367.1, AC073333.1, AC092881.1, ACOT11, ACSM2B, ADAM32, ADAMTS20, ADAMTSL3, ADGRV1, AHNAK, AKR1B15, AL023806.1, ANKRD20A5P, ANKRD20A8P, ANKRD30BL, ANKRD36, ANKRD36B, ANKRD36BP2, ANKRD36C, AP000347.2, AP000769.1, APOL4,
ARHGAP11B, ASB3, ASTN2, ATP9B, B4GALNT2, BLOC1S6, BMS1P1, BMS1P2, BMS1P22, BX004987.1, C4BPB, C4orf36, CA5A, CACNA1A, CACNB4, CAPS2, CCDC122, CCDC125, CCDC14, CCDC144A, CCDC144BP, CCDC150, CCDC169, CCDC66, CCDC80,
CCDC90B, CCNL1, CDKL5, CEP128, CFAP251, CFAP54, CFAP69, CFLAR, CH17-472G23.4, CIITA, CLEC2D, CLK4, CLN5, CNTNAP3B, COL10A1, CRYBB2P1, CRYBG1, CSPG4P11, CSPG4P12, CYP3A5, CYP46A1, CYSLTR1, DNHD1, DNM1P51, DST,
DUXAP9, EFCAB3, EMC3-AS1, EPB41L4A, ERVW-1, EYS, FAM106A, FAM20A, FAM228B, FAM241A, FAXDC2, FBXL21P, FBXO15, FCRL5, FRK, FSD1L, FSIP2, GADL1, GBP4, GLIPR1, GLIPR1L2, GNRHR2, GOLGA2P5, GPR135, GRAMD4P3,
GSTM2, HERC2P5, HERC4, HLA-DQA1, HNRNPA1P54, HRNR, HTN1, HTRA4, IGFL4, IGHVII-30-43, INO80C, INTS6, INTU, KCNB1, KCNE4, KIAA1328, KLB, KLRD1, KYNU, LECT2, LRP1B, LRRK1, LRRTM4, MAB21L3, MAGI2,
MAP3K12, MARCHF1, MBD5, MCTP1, MIPOL1, MORC4, MPV17L, MX2, MYLK, MYLK3, MYORG, MYSM1, NABP1, NAIP, NAV3, NBPF10, NBPF9, NEB, NEDD4, NEGR1, NEXN, NIBAN3, NKTR, NOPCHAP1, NOTCH2NLA,
ODF2L, OPHN1, PARP15, PARP8, PAXBP1, PCDHA4, PDE6A, PFN1P2, PGM5P2, PHYKPL, PLEKHM1P1, POLR1HASP, POU5F2, PPEF2, PPP1R9A, PRRG3, RANBP17, RP11-1023L17.1, RP11-10O17.1, RP11-124L9.2, RP11-1264N5.1, RP11-153M7.3, RP11-159D12.5, RP11-226E21.4, RP11-307A17.2,
RP11-308D16.2, RP11-33B1.1, RP11-437B10.1, RP11-47I22.4, RP11-484L7.2, RP11-504P24.3, RP11-536C10.3, RP11-646I6.3, RP11-726G1.1, RPAP2, SACK1A, SCUBE3, SERPINA10, SHC4, SHISA9, SHPRH, SLC16A4, SLC25A27, SLFN12L, SMG1P1, SMG1P3, SMG1P5, SOD2, SPATA6L, SPINK9,
SPTLC3, SSTR2, STAG3L5P, STK33, SULT1B1, SZT2, TAF1D, TAS2R30, TBC1D32, TBC1D8B, TBCK, TCAF2, TFPI, TIGD1, TIMM23B, TMEM182, TMEM212, TMEM45A, TOGARAM2, TPH2, TRAPPC3L, TRIM22, TRIM72, TTC6, TTN,
UNC80, USP32P2, VWDE, WASH5P, WDFY2, WDPCP, WDR27, WDR74, WHAMMP3, WTIP, XAF1, XKR9, ZC3H11D, ZFC3H1, ZNF354B, ZNF471, ZNF493, ZNF519, ZNF670-ZNF695, ZNF788P, ZNF814, ZNG1C, ZNG1F, ZSCAN30

Study: GSE66478
